Organism: Mus musculus
Source: Enrichr library Drug Perturbations from GEO
Set type: genes differentially expressed after treatment with a drug or compound
Resource: http://www.ncbi.nlm.nih.gov/geo/

Up-regulated or higher (114):
- Apoh (apolipoprotein H)
- Cat (catalase)
- Cebpa (CCAAT/enhancer binding protein alpha)
- Ppara (peroxisome proliferator activated receptor alpha)
- Plcxd2 (phosphatidylinositol-specific phospholipase C, X domain containing 2)
- Ces1f (carboxylesterase 1F)
- Srsf5 (serine and arginine-rich splicing factor 5)
- Gm12481 (predicted gene 12481)
- Amacr (alpha-methylacyl-CoA racemase)
- C1qbp (complement component 1, q subcomponent binding protein)
- Keg1 (kidney expressed gene 1)
- Saa4 (serum amyloid A 4)
- Nudt7 (nudix hydrolase 7)
- Ehhadh (enoyl-Coenzyme A, hydratase/3-hydroxyacyl Coenzyme A dehydrogenase)
- H2bc13 (H2B clustered histone 13)
- Mup7 (major urinary protein 7)
- Abcd3 (ATP-binding cassette, sub-family D member 3)
- Ndufv3 (NADH:ubiquinone oxidoreductase core subunit V3)
- Angptl8 (angiopoietin-like 8)
- Slco1a1 (solute carrier organic anion transporter family, member 1a1)
- Rgs16 (regulator of G-protein signaling 16)
- Gapdh (glyceraldehyde-3-phosphate dehydrogenase)
- Eef1a1 (eukaryotic translation elongation factor 1 alpha 1)
- Apoa1 (apolipoprotein A-I)
- Hpx (hemopexin)
- Msrb1 (methionine sulfoxide reductase B1)
- Fabp1 (fatty acid binding protein 1, liver)
- Actb (actin, beta)
- Cyp3a11 (cytochrome P450, family 3, subfamily a, polypeptide 11)
- Ttr (transthyretin)
- Atp5f1b (ATP synthase F1 subunit beta)
- Cps1 (carbamoyl-phosphate synthetase 1)
- Selenbp1 (selenium binding protein 1)
- Ugt2b5 (UDP glucuronosyltransferase 2 family, polypeptide B5)
- Cyp2e1 (cytochrome P450, family 2, subfamily e, polypeptide 1)
- Apoe (apolipoprotein E)
- Oaz1 (ornithine decarboxylase antizyme 1)
- Aox3 (aldehyde oxidase 3)
- Fgg (fibrinogen gamma chain)
- Gm16374 (predicted pseudogene 16374)
- Glo1 (glyoxalase 1)
- Pzp2 (PZP alpha-2-macroglobulin like 2)
- Inhca (inhibitor of carbonic anhydrase)
- Morf4l1-ps1 (mortality factor 4 like 1, pseudogene 1)
- Slc25a30 (solute carrier family 25, member 30)
- Elovl2 (ELOVL fatty acid elongase 2)
- Cox6b1 (cytochrome c oxidase, subunit 6B1)
- Cyp2a5 (cytochrome P450, family 2, subfamily a, polypeptide 5)
- Akr1c6 (aldo-keto reductase family 1, member C6)
- Depp1 (DEPP1 autophagy regulator)
- Tpt1 (tumor protein, translationally-controlled 1)
- Mup10 (major urinary protein 10)
- Haao (3-hydroxyanthranilate 3,4-dioxygenase)
- Slc25a20 (solute carrier family 25 (mitochondrial carnitine/acylcarnitine translocase), member 20)
- Serpina11 (serine (or cysteine) peptidase inhibitor, clade A (alpha-1 antiproteinase, antitrypsin), member 11)
- Nrp1 (neuropilin 1)
- Apoa2 (apolipoprotein A-II)
- Gstp1 (glutathione S-transferase, pi 1)
- Pcbd1 (pterin 4 alpha carbinolamine dehydratase/dimerization cofactor of hepatocyte nuclear factor 1 alpha (TCF1) 1)
- Hsd11b1 (hydroxysteroid 11-beta dehydrogenase 1)
- Rdh7 (retinol dehydrogenase 7)
- Trf (transferrin)
- Fga (fibrinogen alpha chain)
- Rbp4 (retinol binding protein 4, plasma)
- Arrdc3 (arrestin domain containing 3)
- Tmbim6 (transmembrane BAX inhibitor motif containing 6)
- Pah (phenylalanine hydroxylase)
- Hsd17b12 (hydroxysteroid (17-beta) dehydrogenase 12)
- Eci2 (enoyl-Coenzyme A delta isomerase 2)
- Uba52 (ubiquitin A-52 residue ribosomal protein fusion product 1)
- Creb3l3 (cAMP responsive element binding protein 3-like 3)
- Tdo2 (tryptophan 2,3-dioxygenase)
- Arpc3 (actin related protein 2/3 complex, subunit 3)
- Ldha (lactate dehydrogenase A)
- Alas2 (aminolevulinic acid synthase 2, erythroid)
- Mgll (monoglyceride lipase)
- Alb (albumin)
- Glud1 (glutamate dehydrogenase 1)
- Slc27a2 (solute carrier family 27 (fatty acid transporter), member 2)
- GM3601
- C4b (complement C4B)
- Pex11a (peroxisomal biogenesis factor 11 alpha)
- G0s2 (G0/G1 switch gene 2)
- Dbp (D site albumin promoter binding protein)
- AY036118 (cDNA sequence AY036118)
- Ugt2b1 (UDP glucuronosyltransferase 2 family, polypeptide B1)
- Hamp (hepcidin antimicrobial peptide)
- Serpina4-ps1 (serine (or cysteine) peptidase inhibitor, clade A, member 4, pseudogene 1)
- Ugt2b36 (UDP glucuronosyltransferase 2 family, polypeptide B36)
- Selenop (selenoprotein P)
- Igfbp4 (insulin-like growth factor binding protein 4)
- Cyp7b1 (cytochrome P450, family 7, subfamily b, polypeptide 1)
- Mgst1 (microsomal glutathione S-transferase 1)
- Cyp2f2 (cytochrome P450, family 2, subfamily f, polypeptide 2)
- Egfr (epidermal growth factor receptor)
- Alas1 (aminolevulinic acid synthase 1)
- Serpina1b (serine (or cysteine) preptidase inhibitor, clade A, member 1B)
- Cyp2c29 (cytochrome P450, family 2, subfamily c, polypeptide 29)
- Apoc1 (apolipoprotein C-I)
- Afm (afamin)
- C9 (complement component 9)
- Gc (vitamin D binding protein)
- Gm4076 (predicted gene 4076)
- Iigp1 (interferon inducible GTPase 1)
- C6 (complement component 6)
- Serpina3k (serine (or cysteine) peptidase inhibitor, clade A, member 3K)
- Cfhr1 (complement factor H-related 1)
- Serpina1a (serine (or cysteine) peptidase inhibitor, clade A, member 1A)
- LOC100048884
- Cyp4v3 (cytochrome P450, family 4, subfamily v, polypeptide 3)
- Hnrnpab (heterogeneous nuclear ribonucleoprotein A/B)
- Hsd3b5 (hydroxy-delta-5-steroid dehydrogenase, 3 beta- and steroid delta-isomerase 5)
- Apob (apolipoprotein B)
- Hagh (hydroxyacyl glutathione hydrolase)

Down-regulated or lower (485):
Lcn2 Fh1 Lgals1 Cyp2c39 Psmb4 Cfl1 Abcc3 Ttpa Cdo1 Itih3 Hrg Ftl1 Igfbp2 Ctsd Enpep LOC630855 Rps4x Rpl21 Apoc3 Hsp90b1 Adh5 H3f5 Acsm1 Apom Rpl13a
Hadh S100a10 Pigr Idh1 Echs1 Actg1 Gm5805 Lap3 Atp5mf Timm13 Insig2 Rpl5 Cyp2d9 Hpn Cd1d1 Mug1 Serpina10 Cnbp Gm10269 Fgl1 Psmd12 Hp Gpx4 Arg1 Fbp1
Ctnnb1 Aldh1a1 Prdx5 Acly Gm6402 Higd1c Ugp2 Gls2 Ubqln1 Gm5526 Ndufb7 Rpl31-ps12 Hibadh Mup3 Psmb6 Aldh8a1 Rpl7 Clpx Psen2 Rpl22 Rplp1 Edf1 Gm13430 Bsg Rpl18a
Aldh1a7 Slc22a1 Calm1 Ang Gnmt Clu Hamp2 Mug3-ps Tars1 Angptl3 Rps26 Rpl7a Khk Gcdh Tmem205 Rpl36a Rpl36al Acat2 Ftl2-ps Rps28 Ly6a GM20253 Itih4 Gjb2 Rps8 Rps17
Rpl35 BC094435 Rgn Commd3 Mrpl24 Endog Ndufa3 Cd81 Oat Cth Cyp2c50 Pck1 Slc27a5 Uqcr11 Tstd1 LOC100044627 Slc25a22 Kng1 Rps27rt Cyp8b1 Atp5pb Gstz1 Pdia6 Dhrs3 Rps10
Sult2a8 Serping1 Rps13 Elovl6 Uqcrc2 Rps12 Rpl3 Tmem176b Cox6a1 C1s1 Cyp2c54 Rps3a1 Gsta1 Cyp2d10 Vcp Acsl5 Rpl19 Rpl35a Ptges3 Selenok Krt18 Igfbp1 Fth1 Dusp1 Elovl3
Pdia4 Ctsl Bckdhb Creld2 Zfp36l1 Eif4a1 AI195470 Gpi1 Wfdc21 Ces1g Serpina3n Gm10221 Cyp2c68 Serpina6 Aldob Aldh6a1 Pygl Gamt Cyp4a10 Tmt1b Serpina3m Upb1 H6pd Aldh1l1 Rida
Reep6 Fermt2 Krt8 Rpl32 Mt1 Rpl27a Cox6c Hsd3b7 Cpn2 Scand1 Phlda1 Rpl11 Tm7sf2 Nnmt AW112010 S100a1 Aldh9a1 Agxt Nudt12 Rps5 Rps25 Agpat2 Atp6v0c Oaz1-ps Akr1a1
Rps15 Pdia3 Slc10a1 Chmp2a Derl2 Arpc2 Rps27a Osgin1 Psmc4 Rps9 Cox7a2 Amy1 Hspa8 Cst3 Rps27l Rpl37rt H2-L Inmt Pebp1 Apcs Apoc2 Ugt2b35 Ly6d Eif3i Rpl24
Romo1 Rpl13 Psma4 Hba-a2 Uroc1 Cct5 Comt Gsta2 Lrrc59 H2ac18 Ctsz Fau Hspe1 Hmgn2-ps1 Leap2 Ndufs3 Anxa5 Eva1a Ces1c 1810055G02Rik Sc5d Ugdh Dmgdh Rarres2 Ly6e
Ppp1r3c Chchd10 Gpt Atp5f1d Bhmt Paqr9 Gpld1 Apol7a Tspan31 Alad Fah Spcs2 G6pc1 H2-T23 Cmbl Pipox Cyp1a2 Dcxr Rps15a Ephx1 Saa1 Rps23 Pomp Hsp90ab1 Sqstm1
Ei24 Kmo Apoa5 Tmsb4x Cd302 Slc25a15 Eif1 Hacl1 Mpc1 Gstm2 Polr2l Ddc Hal Pxmp2 Calr Agmat Rpl26 Mdh1 Myl6 Polr2k Sult1a1 Psmb2 Mt2 Uso1 Rplp0
Hmgcs1 Rps29 Gsta3 LOC100048552 Abat Mpeg1 Ndufa6 BC021614 Naca Ndufa9 GM19420 Rpl6 Pnrc1 F10 Sdhb Fkbp2 Uqcrh H2-K1 Rpl4 Gm10335 Cp Bckdha Prdx3 Phlda3 Mpc2
Hsp90aa1 Atp5mk Arl3 F2 Gulo Glrx5 Tuba4a Ttc36 1200016E24RIK Lipc Ndufa2 Spint2 Rab6a Apon Syvn1 Rplp2 Gm12191 Tle5 Ndufa8 Mat1a Rps6-ps4 Orm1 Errfi1 Got1 F13b
Sardh Sult1d1 Rpl23a Mreg Hspa5 Sdf2l1 Fdps Gstm1 Pafah2 Rps20 Ndufb5 Pcx Hsph1 Rnf149 Rpl12 Slc2a2 Rpl27 MARC2 Bst2 Manf Cox8a Dusp6 Atp5mj Rpl38 Akr1d1
Ces2e Tob1 Saa2 Fasn GM19558 Proz Fmo1 Cdkn1a Tst Rps19 Gcsh Eci1 Asgr1 Aldh4a1 Tubb2a Hgd Ahcy Tpi1 Pfn1 Sephs2 Hsd17b13 F11 Btg1 Qdpr Cd164
Fetub Gm10268 Ndufb6 Rps18-ps6 Atp5f1e Dnajb9 Gstk1 Gchfr Gadd45g Adh4 Itih2 Ephx2 C4bp Eno1b Rps24 Gstt1 Coxfa4 Ptgr3 C8g Ifitm2 Rpl17-ps10 Morf4l2 Psmc5 Ccng1 Pemt
Atp5mc3 Serp1 Psma5 Pgk1 Atp5f1a Rnase4 Pdhb Elovl5 Itih1 Trp53inp1 Psmd6 Tomm6 Nipsnap1 Herpud1 Cox5b Rpl36 Atf5 Mrpl12 Kyat3 Rpl41 Pgd Ndufs5 Asl Nsfl1c Sdc1
Me1 Ces2a Rps16-ps2 Rpl17 Gm6788 Vdac2 Rpl28 Ssr3 Scd1 Apoa4 Prdx6 Oaf Ubc Ero1a Ndufa12 1200015M12Rik Ndufb4c Mbl2 Creg1 Hjv Agt Park7 Acaa2 Apol9b Rpl8
Atp5me Ifitm3 Rps7 Man2a1 Psmb7 Tsc22d1 Gclc Rnf125 Cltc

Set: quercetin DB04216 mouse GSE38067 sample 3441
Study: GSE38067
